BRD-K51313569_palbociclib_MCF7_24_h_1.11_um
Homo sapiens, Harmonizome dataset LINCS L1000 CMAP Signatures of Differentially Expressed Genes for Small Molecules

Set type: small molecule perturbation
Association: gene-small molecule associations by differential expression of gene following small molecule perturbation
Measurement: gene expression by L1000 assay

Increased expression (34):
1060P11.3, ADIRF, AMIGO2, ASPH, AZGP1, BHLHE41, CES1, CHRDL1, CX3CR1, CYP4B1, DDIT4, DMBT1, FEZ1, GLS, HBB, HSPB8, IDS, KCNMA1, KYNU, MFAP5, MMP7, MXRA5, OGT, PTN, RARRES1,
RFX5, RGS1, S100A14, SERPINB1, SLC39A8, SPATA20, STN1, STS, WDR45

Decreased expression (130):
- ADD3 (adducin 3)
- ANP32E (acidic nuclear phosphoprotein 32 family member E)
- APOBEC3B (apolipoprotein B mRNA editing enzyme catalytic subunit 3B)
- ARG1 (arginase 1)
- ASF1B (anti-silencing function 1B histone chaperone)
- ASPM (assembly factor for spindle microtubules)
- ATAD2 (ATPase family AAA domain containing 2)
- AURKA (aurora kinase A)
- BARD1 (BRCA1 associated RING domain 1)
- BIRC5 (baculoviral IAP repeat containing 5)
- BRCA1 (BRCA1 DNA repair associated)
- BUB1 (BUB1 mitotic checkpoint serine/threonine kinase)
- CCNA2 (cyclin A2)
- CCNB2 (cyclin B2)
- CDC20 (cell division cycle 20)
- CDC25A (cell division cycle 25A)
- CDC45 (cell division cycle 45)
- CDC6 (cell division cycle 6)
- CDCA3 (cell division cycle associated 3)
- CDCA4 (cell division cycle associated 4)
- CDCA8 (cell division cycle associated 8)
- CDK1 (cyclin dependent kinase 1)
- CDKN3 (cyclin dependent kinase inhibitor 3)
- CDT1 (chromatin licensing and DNA replication factor 1)
- CENPA (centromere protein A)
- CENPE (centromere protein E)
- CENPF (centromere protein F)
- CENPN (centromere protein N)
- CENPU (centromere protein U)
- CEP55 (centrosomal protein 55)
- CIT (citron rho-interacting serine/threonine kinase)
- CKS1B (CDC28 protein kinase regulatory subunit 1B)
- CXCL14 (C-X-C motif chemokine ligand 14)
- CYP1B1 (cytochrome P450 family 1 subfamily B member 1)
- DLGAP5 (DLG associated protein 5)
- DONSON (DNA replication fork stabilization factor DONSON)
- DTL (denticleless E3 ubiquitin protein ligase adapter)
- ECT2 (epithelial cell transforming 2)
- ESPL1 (extra spindle pole bodies like 1, separase)
- EXO1 (exonuclease 1)
- EZH2 (enhancer of zeste 2 polycomb repressive complex 2 subunit)
- FABP5 (fatty acid binding protein 5)
- FANCI (FA complementation group I)
- FBXO5 (F-box protein 5)
- FEN1 (flap structure-specific endonuclease 1)
- FGFR3 (fibroblast growth factor receptor 3)
- FOXM1 (forkhead box M1)
- GDF15 (growth differentiation factor 15)
- GGH (gamma-glutamyl hydrolase)
- GINS1 (GINS complex subunit 1)
- GINS2 (GINS complex subunit 2)
- GTSE1 (G2 and S-phase expressed 1)
- HELLS (helicase, lymphoid specific)
- HJURP (Holliday junction recognition protein)
- HMGB1 (high mobility group box 1)
- HMGB2 (high mobility group box 2)
- HMMR (hyaluronan mediated motility receptor)
- ID1 (inhibitor of DNA binding 1)
- IGFBP5 (insulin like growth factor binding protein 5)
- IMPA2 (inositol monophosphatase 2)
- KIF11 (kinesin family member 11)
- KIF14 (kinesin family member 14)
- KIF15 (kinesin family member 15)
- KIF18B (kinesin family member 18B)
- KIF20A (kinesin family member 20A)
- KIF23 (kinesin family member 23)
- KIF4A (kinesin family member 4A)
- KIFC1 (kinesin family member C1)
- LBR (lamin B receptor)
- LIG1 (DNA ligase 1)
- LMNB1 (lamin B1)
- MAD2L1 (mitotic arrest deficient 2 like 1)
- MCM10 (minichromosome maintenance 10 replication initiation factor)
- MCM2 (minichromosome maintenance complex component 2)
- MCM4 (minichromosome maintenance complex component 4)
- MCM5 (minichromosome maintenance complex component 5)
- MCM6 (minichromosome maintenance complex component 6)
- MCM7 (minichromosome maintenance complex component 7)
- MELK (maternal embryonic leucine zipper kinase)
- MGAM (maltase-glucoamylase)
- MKI67 (marker of proliferation Ki-67)
- MYBL2 (MYB proto-oncogene like 2)
- NCAPG (non-SMC condensin I complex subunit G)
- NCAPG2 (non-SMC condensin II complex subunit G2)
- NCAPH (non-SMC condensin I complex subunit H)
- NDC80 (NDC80 kinetochore complex component)
- NEIL3 (nei like DNA glycosylase 3)
- NEK2 (NIMA related kinase 2)
- NEMP1 (nuclear envelope integral membrane protein 1)
- NUSAP1 (nucleolar and spindle associated protein 1)
- PBK (PDZ binding kinase)
- PCLAF (PCNA clamp associated factor)
- PCNA (proliferating cell nuclear antigen)
- PHGDH (phosphoglycerate dehydrogenase)
- PLK1 (polo like kinase 1)
- PLK4 (polo like kinase 4)
- POLE2 (DNA polymerase epsilon 2, accessory subunit)
- PRC1 (protein regulator of cytokinesis 1)
- PRIM1 (DNA primase subunit 1)
- PSIP1 (PC4 and SRSF1 interacting protein 1)
- PTMA (prothymosin alpha)
- PTTG1 (PTTG1 regulator of sister chromatid separation, securin)
- RACGAP1 (Rac GTPase activating protein 1)
- RAD51AP1 (RAD51 associated protein 1)
- RFC3 (replication factor C subunit 3)
- RFC4 (replication factor C subunit 4)
- RHOB (ras homolog family member B)
- RRM1 (ribonucleotide reductase catalytic subunit M1)
- RRM2 (ribonucleotide reductase regulatory subunit M2)
- SLC27A2 (solute carrier family 27 member 2)
- SMC2 (structural maintenance of chromosomes 2)
- SMC4 (structural maintenance of chromosomes 4)
- SPAG5 (sperm associated antigen 5)
- SPC25 (SPC25 component of NDC80 kinetochore complex)
- STMN1 (stathmin 1)
- TACC3 (transforming acidic coiled-coil containing protein 3)
- TK1 (thymidine kinase 1)
- TMPO (thymopoietin)
- TOP2A (DNA topoisomerase II alpha)
- TPX2 (TPX2 microtubule nucleation factor)
- TRIP13 (thyroid hormone receptor interactor 13)
- TTK (TTK protein kinase)
- TYMS (thymidylate synthetase)
- TYRP1 (tyrosinase related protein 1)
- UBE2C (ubiquitin conjugating enzyme E2 C)
- UBE2S (ubiquitin conjugating enzyme E2 S)
- USP1 (ubiquitin specific peptidase 1)
- VRK1 (VRK serine/threonine kinase 1)
- YKT6 (YKT6 vesicular SNARE protein)
- ZWINT (ZW10 interacting kinetochore protein)
